Gene set: PRKAG3
Species: Homo sapiens
Database: Enrichr library LINCS L1000 CRISPR KO Consensus Sigs
Set type: genes differentially expressed after knockdown, knockout, mutation or overexpression of the named gene
Resource: https://maayanlab.cloud/sigcom-lincs/#/Download

Up-regulated or higher (248):
MMP9, CERK, CRTC3, SMC1A, G0S2, F3, SGCE, LYST, SORD, MID1IP1, RTN2, PIP4K2A, MAGEA1, CD82, PPP1R15A, PDLIM1, MGLL, SERPINA1, HIC2, LTF, PRDX2, PVALB, MAGEA12, GATM, TACSTD2,
UTP14A, IL7R, BRD4, PDLIM4, RHOBTB3, NMRK1, CES2, MEIS2, F13A1, CARD10, ALDH1A3, C5AR1, MKNK2, PXDC1, AHR, ANXA3, SCML1, MLF2, COL18A1, RBFOX1, CDH5, CCL2, CCL17, SLC7A11, CADM1,
IRAK1, PKM, CDK11A, CXCL8, APOB, IL1RN, HMGCS1, RNF167, DHRS2, COLEC11, DLC1, SNAI2, WDR45, LEF1, EFHD2, BCL2L2, GAD1, CDKN1A, FAM50A, PHLDA1, PLXNB2, NDP, MINK1, DKK1, CTSH,
ZSWIM8, MAGEA6, KCNJ2, PPM1H, ABHD6, AQP9, TGFBI, ITPKB, SORBS2, ABHD17A, BTN3A2, DLK1, MEIS1, IKBKG, TPPP3, CAMK2N1, WLS, AQP3, DNAJC15, MAGEA3, TPBG, GPC3, COL6A3, OLFM4, PLAT,
LCN2, ACADVL, SHOX2, KLK10, CAV2, ZNF91, ENOPH1, GPNMB, MGAM, PBK, MAP4K4, ACD, DOCK9, MAP2K1, CHN2, FN1, CD40, PTK2, SDCBP, LYZ, ST6GALNAC2, CLEC7A, TNNT1, TNNI2, TYROBP,
PEG3, PRAME, VWF, PCOLCE, SGK1, GGH, IKZF1, RUNX3, CBX6, G6PD, SDC2, MET, MXRA7, FOXF2, MEPCE, ADCY1, WNT5A, RALGDS, DACT1, CPB1, RASGRP1, MAFB, TNFRSF14, MOSPD1, TMEM184B,
ASAP1, SLC16A6, IL17RA, RAP2C, AUTS2, PMP22, SERPINA5, HLA-DPA1, ZIC1, PRKCSH, ADCY3, TCTA, FZD2, COL6A2, ITGAM, TFRC, CFB, DDA1, CD83, SLC25A13, PEG10, APOLD1, FGF13, PAX5, SMARCD3,
SLC7A5, CAMP, TPM4, KLF9, PLK2, RGCC, PIK3CD, PCSK6, CACNA1A, PIK3IP1, PLA2G4A, KYNU, CDC37, PLVAP, ANPEP, NR2F1, MMD, MSX1, STC2, ASAP2, ZKSCAN1, TGFB1, MARK4, IGF2BP3, NRN1,
LMO2, NCAM1, NELL2, PLLP, GSTA1, ROBO1, COL7A1, RBL2, LGALS1, TBC1D9, TECR, MYH9, APOA2, CUX1, RGS1, SERPINB2, IGFBP5, AGT, GUK1, FGFR2, ITGA6, GNAS, BCAP31, S100A11, APOA1,
FOSB, CSRP2, ENC1, EIF5A, SH3BP4, S100P, GRN, AMPD3, IFI30, LOXL2, CPS1, IRS1, PDAP1, STC1, DLG1, MFSD12, OLFM1, UBE3C, MAF, EPHX1, CD99, UBA1, FLNA

Down-regulated or lower (246):
ABCC4, ACAD8, ACAT2, ACOX1, ACSL5, ACTA2, ACTG2, ADAM28, ADGRG6, AHI1, AKR1B10, AKR1C3, AMIGO2, APOD, AQP8, ARHGEF10, ATP10A, BHLHE41, BMX, BTNL8, C1QTNF3, CASP10, CCN2, CCR2, CD200,
CD38, CDC123, CDH17, CDK2AP1, CDKN1B, CDKN2A, CDS2, CEACAM5, CEACAM7, CFH, CHPT1, CHRDL1, CLCA4, COL10A1, COL11A1, COL3A1, COMMD9, COMP, CRABP1, CRNKL1, CXADR, CXCL11, CXCL14, CXCL3, CYP1B1,
DAPK1, DCUN1D4, DDX52, DHDDS, DIRAS3, DNAJC12, DPP4, DSTN, DTX4, DYRK4, DZANK1, E2F2, EAF2, EIF1AY, EIF5B, ELANE, ELF3, EPHB3, ESR1, FAM222B, FAR2, FERMT1, GAL, GALNT10, GALNT3,
GDF3, GDI2, GIPC2, GLB1L2, GLDC, GNPTAB, GOLPH3L, GRB10, GSAP, GSPT2, HBS1L, HERC5, HMGB2, HPGD, HSPA13, ICA1, ID4, IFT57, IGF1, IMPA2, INAVA, INPP5F, ISG20, ITGBL1, JCHAIN,
JPT1, KCNK5, KCNN4, KDM5D, KHDRBS3, KRT20, LACTB2, LAPTM4B, LGSN, LIMD1, LIPT1, LMO3, LRRC15, LRRC19, LTA4H, MAGED1, MALL, MAP7, MCM6, MCUB, ME2, ME3, MED24, MEF2C, MGP,
MIF, MLH1, MRPL11, MS4A12, MTMR11, MUC2, MUC4, MX1, MX2, MYB, MYH11, MYO6, NAP1L2, NF1, NNMT, NOVA1, NOX1, NPIPB3, NPR3, NUDT11, NVL, OAS1, OGFOD3, OXTR, PAK1,
PAPSS2, PCNA, PCSK1N, PDCD4, PDGFRL, PIP5K1B, PLAC8, PLN, PLS1, POLE2, POLR3B, PON3, POSTN, PPIP5K2, PRKDC, PTBP2, PTGIS, PTH2R, PTPRD, PTX3, PUF60, PWP1, QRSL1, RAB3GAP1, RARRES1,
RBBP4, RBBP8, RBM3, REV1, RGS17, RNPS1, RRAS2, RSAD2, RUBCNL, RUFY3, RXYLT1, S100A7, SALL2, SATB2, SCN3A, SCRG1, SCUBE2, SEL1L3, SELENOP, SEPHS1, SFPQ, SFRP4, SLC17A3, SLC26A3, SLC4A4,
SMAGP, SMCO4, SMPDL3B, SOD3, SP3, SPINK1, SPINK2, SPON1, SULF1, SULT1B1, SULT1C2, TAF5, TAGLN, TBL1XR1, THBS2, TMEM131, TMPO, TMX4, TNFAIP8, TNFRSF17, TNFSF10, TPD52, TRA2A, TRAPPC3, TRIM14,
TRIM22, TTC39A, TUBA1A, TXNDC9, UBE2L6, UBE2N, UCHL1, UGT2A3, UNG, USH1C, UXS1, VCAN, VRK1, WEE1, WT1, XK, XPO7, YBX3, ZBTB20, ZFP36L2, ZSCAN18
